# CRCGN012_HEPG2_24H:G14

Organism: Homo sapiens
Source: Harmonizome dataset Carcinogenome Chemical Perturbation Carcinogenicity Signatures
Set type: small molecule perturbation
Association: gene-small molecule perturbation associations by differential expression of gene following small molecule perturbation
Measurement: gene expression by L1000 assay

withaferin-a 10.0 um perturbation at 24 h in HEPG2 (Carcinogenome)

Increased expression (1000):
TBC1D10C LCN2 UBQLN2 UBE2L6 SLC27A3 TESK1 MEST P4HTM IFNAR1 HTRA1 TENT4A EDN1 IPO13 FUT1 RAB21 FBXL12 ALAS1 STK10 TIMP2 PLA2G4A GHR LPAR2 DFFA INTS3 CHN1
SHB ZFP36 PIK3CA SMIM40 TRAPPC6A NOTCH1 FAIM CIAO3 MSRA ARL4C PPP1R13B HEBP1 PRKCQ HOXA10 SYNGAP1 SOCS2 SH3BP5 ATP11B CCNA1 CAPN1 ABHD4 NVL PTPRK PTK2B PTK2
MPC2 CHIC2 TES ARNT2 H2BC12 PRR15L IL1B RPL39L H2BC21 FZD1 TFAP2A TRIM2 RRS1 CHST4 HSPA1A RFNG MCOLN1 GRB7 RXYLT1 DGKA HMOX1 BAMBI SOX2 CDK9 PRKX
NOL3 HSPA6 DNMT3A HSPA1B VAV3 BZW2 GFOD1 ZNF395 FMNL3 CTSD ACTL8 IKBKE FGFR2 LYN CEP57 GADD45A MYBL1 ST3GAL5 HOXA10-HOXA9 CTNND1 BUB1B TSC22D3 PTPRC CPSF4 SUPV3L1
ABCF1 CCL2 RAB11FIP2 SLC16A2 PLP2 ADGRG1 PSG5 THSD4 CDC42EP1 NXPH3 TBCC APOBR FKBP4 NHLH1 HABP2 PAF1 SNX7 GPC1 EGF RNF44 JUN JADE2 ARHGAP8 DUSP4 PERP
FAM234B NFKBIE FMNL1 METRN SCGB2A1 RND3 SH2D2A TBC1D30 SATB1 IKZF1 RAC2 TRAPPC14 PTPN7 FOXD1 WNT11 NNAT ARHGEF9 RTL8A PHKG2 SDC3 MEGF6 FOS CPTP TP53BP1 BNC1
MEIS2 CA7 YPEL5 KL AIFM2 RDH16 MED9 DNAJA3 TERT PRDM14 SLC17A5 RFTN1 TIAM1 STS GRIN2A PODNL1 ROGDI CAB39L PSME3IP1 MTFR1 KCNS3 C2CD2L ATXN10 BRME1 KCNK5
TNFAIP8L2-SCNM1 COG7 DAB2 GDAP2 WNT5B YIPF3 PTPRF UBE2Q1 OR2C1 RBM41 EPN3 PLEKHF2 IER5 HDAC9 RTN2 CYP2C19 CYB561 DNM1 SGSM3 RUSC2 ZBTB3 TPD52L2 PSG6 FPR3 GBA3
DAGLA RHBDF1 RGCC CD44 HAO2 ARHGAP25 DUSP11 NGRN ERVMER34-1 NR1H2 RBM8A SYP SPINT1 CTRC ZFPM1 CDC42EP3 PGAP4 CYB5R5 FOLR3 EFCAB14 POLR1D LMAN1L KITLG GSDMB WDTC1
TCIRG1 ATOSB PAPSS2 CHD9NB ZFR2 DRP2 CPSF7 GPSM3 TGFB3 E2F2 DNAJA4 PTPN1 HOXD1 PACS1 SNAPC4 XPNPEP3 TBXA2R BCL11A LRRK1 RAB36 CELA3B NEUROD1 SLC15A3 NUP153 TNKS2
TUFT1 EPB41L4A NCS1 BMP10 ARHGEF28 H1-4 KCNMB4 ZNF141 PLPP6 MAPK7 JHY POLM SNAI1 MUS81 RASL11B SAFB2 KHDRBS2 RARG INA TMEM158 PCDHGB5 CD6 UNC13A OR3A3 MAP3K14
PEX11A MAMLD1 GALP TBC1D15 EPAS1 ACVR2A WIPF1 CYP27B1 DSCC1 LIN37 PLA2G4B PTPN14 IRF2BP1 WNT5A PSG2 HSF1 EN1 SLC6A9 CRELD2 INSM1 ATG12 KLK8 SPI1 OPRK1 CLXN
AMOTL2 H1-3 HOXB1 PLEKHF1 NT5E DLK2 ANPEP BLNK TAF5 SLC22A17 ISYNA1 ZNF202 FCMR CORO1A IDO1 CAMTA2 CAMSAP2 SLC22A13 RASAL1 TRHDE DLEC1 PXDN VPS11 RIPK4 SCN2A
CRISP3 NECAB2 FGFBP1 CUZD1 NACAD FJX1 EPHB1 POLE ULK1 TSPAN12 CTBP2 TRHR DPP4 PRRG3 LPAR6 DNAI4 MMAB CCNK CLDN11 SYT13 ZNF362 BRINP1 CNPY3-GNMT LDOC1 NTRK1
VAV1 CYP17A1 GPRASP1 FAM193B SST RCBTB2 FSD1 TBC1D31 DNAL4 ZNF93 EZR TANC2 CD48 PPP1R15A ITGB6 BASP1 TRIB2 ERC2 ECM1 ZNF354A CLK3 PPRC1 IFT27 MAPK12 HINFP
CPLX3 RALYL PCBP3 EFHD1 GTF2H3 RGL2 MUC1 XDH FRMPD1 PGLYRP4 TSPYL2 SAP25 SPRING1 SSBP2 IQGAP1 DYRK3 SCN8A LTB SUSD4 ZIM3 INHBC RUSF1 DSE MARK1 SMNDC1
CEBPD NCAPD2 PACS2 CCDC92 PI4K2A FOSL1 NTAQ1 BICDL1 NDST2 KCNB2 RING1 AP3B2 OSBPL2 TAGLN3 GAL3ST4 IFI16 HOXA1 SIX3 PLGLB2 SEMA4A TOB1 MACO1 PARP6 KIF21B KLRB1
CSNK1E ZNF778 IVNS1ABP LIN7B BIN2 IRAG2 DDAH1 ARMCX5-GPRASP2 PLA2G2F ITPKB PDE5A VTCN1 KCTD5 ZFAND1 ZIC3 PTPN13 WDR46 CD3E EVI2A DRAP1 RHBDL1 AIPL1 NIBAN1 TOM1L2 ADIRF
RUNX3 OR12D3 WDR26 VASH1 HERC6 RCE1 GABRB2 ZKSCAN4 STK38 GCNT4 ASS1 BAG3 H1-5 BHMT ZNF335 GPR21 RIMBP2 IKBKB CAMK1D ARHGAP22 AKAP17A DUSP2 GALNT14 UST CUTA
CLDN14 RGPD1 NIPAL2 EXT1 IFFO1 IFT140 SLC22A2 RNF122 ROBO3 PRAMEF10 GNGT2 PRPH2 CHKB LOC102725023 ZNF91 SNAI2 MYO1F KIAA1614 MAGEH1 SIGLEC5 TRMT2B CD24 FKBPL GPR27 PTGER4
EFNB3 GNG3 GIT2 PRAMEF13 TAF5L TIMM50 OSER1 CREB3L4 CITED2 ADORA3 ETV6 BEX3 ADM ENTREP2 PMM2 HOXA11 MOCS1 APOL5 CRYBG1 PTMS MC4R KLRG1 CHAMP1 TBX5 ELMO2
TRIM62 IL1R1 ZAP70 PAX2 BPI CD37 MRPS10 GMIP RECK TNFRSF25 RPS6KB2 PLPP3 DNAJB5 VWA5A PLEKHO2 C2CD2 FRMD4A WDR55 GPR132 CNTFR BAIAP2 MMP1 RAI14 ADIPOR1 COPS7B
PRKG1 GP9 MAN2C1 FGF5 CHRM4 NPHS1 KIR3DL1 ARMCX4 SLC35A1 ANKH SPSB3 DNAJC17 RANGAP1 SLC8B1 SLC9A2 RAP1B PPL RNF115 RTN1 POLR1B ELOVL4 PRKCI GNB3 SLC1A7 SCN3B
FANCE OSBP PIGR ZSCAN26 VEGFA PTGS2 LY6H CSNK1G3 ASIC3 ASB6 PHACTR2 P2RX6 PRKCE PLEKHG5 ASB13 DAPP1 PHF1 LOC124906280 TASL GYPC CPNE7 GALT SPNS1 CALB2 KIR2DS2
CNTN2 INSRR FANCG LSP1 CCDC30 KIRREL1 TP53BP2 PLEKHS1 CCDC85B GABRE ACTL6B PTCD2 MUC16 BAK1 ADGRG3 FGF12 IL7R ABLIM3 PCDHA9 RORC AP3S1 PTPRN PDK2 SLC28A3 FST
PGLYRP1 CORT CD248 GTF2F1 CXCL11 NUP62CL KDM8 SRD5A2 ZCCHC2 PNRC1 MAP3K13 GALNT3 XRCC2 ZNF500 CNGA1 MBTD1 KCNJ5 SQOR RIPK1 LRP2 STEAP3 CLEC10A SAP130 CSF1 ZYX
WNT7A JAG2 SERTAD3 FLRT1 ZNF33B CLEC5A TSPAN15 SLC24A4 KIAA0319 PLEKHG3 KLC3 VAC14 CLEC4M PPP6R2 AHDC1 STBD1 BICC1 STX4 CEP72 THRB LMF2 RTN4 TMPRSS5 LOC124904395 SLC8A2
PELI1 H2BC5 BARX2 NXF3 DYRK2 SLC34A1 EFS SETD6 FRMD1 CORO2A ADD2 PGRMC2 EXPH5 DCAF15 AURKB SIPA1L3 TDRD12 PLA2G4C ATP2C1 TAF1C COLQ ZNF611 TP73 MYO16 PPP1R1A
WWC1 WLS B3GALT4 TSC1 TMEM259 CETN1 PSG9 ZNF669 CC2D1A DEFA4 LRRTM2 HSD17B6 KCNA1 IGSF6 GALR3 TOX4 PPARD ARHGAP35 CEACAM8 RPRM TRIM22 TCF7 SCRN1 SHOX2 RAP1GAP2
SLC37A1 SBDS NELL2 CRISP2 CD200 TMEM63A OR1G1 GFRA4 BLK PPP1R17 ELMO3 GRIN2B ZFTRAF1 FAM13B WASHC5 HROB MPP3 LGI2 H2BC4 GRHL2 AXIN1 MAST3 CEP164 GABRP ARHGEF7
JMJD4 REC8 POLR1E RHBDD3 H1-2 ANXA1 IGFBP3 EML1 CAMKV FGF16 RRAD ZNF154 CD300A JAK1 PTPN3 KATNIP ARMCX1 GRAMD2B BEST2 RANBP17 RBPJL CDCP1 TH HTATSF1 SHC3
TULP3 TMEM35A FCN2 IFT22 PEX14 DCC GAR1 RNF125 MTRR HNRNPH3 MEAK7 LIMD2 CPLANE1 ESR2 ATP2C2 PDE2A SSTR2 PTPN4 REM1 ZC3H12A SOWAHC CYP11B1 FBXO28 CHRM2 RIC3
ZNF423 NHLH2 APBB3 TFEC USP1 DNAAF3 TSNAXIP1 TMEM143 GCGR HSPA4 UNC45A SNX13 S1PR5 PPM1E JRKL TUBA4A PCDH8 CALHM2 LHX3 KLHDC8A KLHL25 ADAP2 TRIM39-RPP21 PNLIPRP1 ADCYAP1R1
DENND1B ESRP1 RGL4 H3C7 L1CAM ARHGEF16 DCAF4 ELL ADGRL1 P2RY4 ADCY2 RASA2 SLC26A6 NTNG2 PIK3R5 PPP2R2B SGCE IL20RA PRPF38B GJD3 PRDM12 POLL PLXNB2 KCNB1 KCNK12
MSR1 HSPA8 OR2H1 IL2RB GJB5 CHD3 FAABTP XYLT1 ZNF532 PLXDC1 AMIGO2 NAB2 MYLIP ST13 SARM1 CIITA GPR173 CSF1R CACNG3 EDN2 RGS10 CACNB3 NPAP1 C2CD3 VPS51
FCN3 PLA2G2E EFNA5 H2AC25 AMELY UGT1A8 PAX9 SLCO4C1 NGFR ZNF514 ZNF35 PPP2R3A ORC3 MID1IP1 KREMEN2 EXO5 MC2R KRT9 ARHGEF4 HAUS2 CCR5 BCL2L14 RGS18 FAM13A HPCAL1
HECW1 EPX FAM149A ZSCAN9 ADAMTS2 CYB5R1 HYI RBFOX2 NFASC TRAP1 SAMD4B ILKAP NBEA ELMO1 FOXF2 CBFA2T3 DEFA3 OGDH RPS6KA6 PLK3 IL3RA CRB1 RIN1 TSSC4 GPR18
SH2D3C SURF1 SLC28A1 ARHGEF18 PTGS1 TUSC3 SIGLEC9 FAM193A ITGA8 ENG SART1 CDK11A SNCG RIN3 THAP10 LRRC32 HPGDS DNAH6 MCUR1 ARHGAP9 TP53I11 PPP6R1 CYP26A1 NEUROG1 TCF20
KCNJ3 IL37 ALDH7A1 CACNA2D1 POLD3 MRPL37 PRDM10 MTNR1A ANAPC2 KCNK2 CEP70 DNAI1 H2BC9 CRYBA2 DOHH ACO2 MYOZ3 PRR14L ZNF345 TCTA STX5 GREM1 ILRUN EPS8L1 SERPINA6
ADAM11 GBA1 SLFN12 NAA40 YKT6 WDR62 PADI2 ZNF215 E4F1 TMEM164 ADAM15 MINK1 AUTS2 RNF19B PTGER1 MYBPH CD5 ZNF701 SMURF2 SPAG6 TSPOAP1 CELA3A INHBB TMEM8B ABCD1

Decreased expression (845):
PCCB UBE3C ETFB RPS4Y1 GDF15 STAMBP FASTKD5 HERPUD1 C2CD5 ITFG1 SPAG4 ENOPH1 CCNB1 HDAC2 TIMM9 TCTN1 CD320 ERO1A ISOC1 DHX29 LBR GLOD4 NNT GALE B4GAT1
BCL7B ASCC3 SKIC2 ARID5B ADO PLEKHJ1 GAA PIK3R4 ADI1 MYC AKR7A2 BLMH ANXA7 CRTAP ZDHHC6 PSMG1 CDK1 ATMIN MRPS16 RFC2 CRYZ HMG20B PARN SACM1L RRAGA
DAG1 TXLNA OXSM DAZAP1 RPIA PLOD3 G3BP1 RSU1 CST3 NFKBIA CCNA2 SLC35F2 CDK6 PUM2 PLS1 DSG2 BDH1 PCBD1 ETNK1 CDC20 EAPP SCCPDH MRPS7 STUB1 GPD1L
STMN1 LRPAP1 CD151 IDE SELENOF GLB1 SDHB PPP2R3C MRPS2 TM9SF2 INTS13 NUP85 SLC35B1 CDK4 LANCL2 CEBPA TCERG1 PDIA5 MRPL23 SLC30A9 GTPBP8 POLR1A GCSH IBTK PRKCD
NRIP1 B2M AGA TFB1M TOP2A SHCBP1 YTHDF1 MGST2 SUV39H1 DLGAP5 CTR9 PSMB3 CDC25B ANKRD10 SLC25A13 PKIG YTHDF2 PGM1 ITGB5 PARP1 TIMM17B ARPC1A HEATR3 DHRS11 CCT7
PGAM4 CLTC JPT1 TMCO1 LPGAT1 LRRC20 CCNB2 ACP6 APPL1 HEATR1 TMEM50A ELAVL1 PSMB10 THAP11 BUD23 LAGE3 PYROXD1 SMC4 MRFAP1L1 BLVRA PRMT3 CHMP6 SGCB HSF2 TFDP1
HMGA2 HACD3 SLIRP RETREG3 ATP6V0B PSME1 CMC2 GUF1 CCT3 RPS26 FUCA1 CAB39 STXBP3 COLGALT1 RHOA ERH PUF60 SNAPC1 LOC124908558 PIP4K2B SNX4 MRPL12 GFUS FAM216A SUB1
S100A3 SLC30A10 MYO10 LRBA CCND1 ZNF83 RBM47 RHOT1 NCOA4 SACS HAT1 TMX1 KDM1A KCNE4 ANAPC5 UGGT1 ZNF443 PCM1 RPL36AL PDCD6IP SS18L2 CDH2 PLOD1 HKDC1 CENPN
UBP1 BST2 RALY MELK TMEM209 GALNT1 TMED10 EIF4H PRCP ABCB6 NDUFA1 PRMT1 NPC2 MTTP TXNDC5 AKAP8 CCL18 TMEM33 SPAST SYNGR2 GCFC2 RPS6 VPS35 MNAT1 P4HA2
HNRNPR ZNF106 NANOS2 PEBP1 HDAC1 TMOD3 ICAM4 PSMA3 EIF3B IQGAP2 RBKS UTP6 NDUFA3 PGC PMF1-BGLAP S100A4 TMED1 LANCL1 DBF4 PRDX4 MKRN2 RPA3 PPIC CHSY1 LGMN
CASP7 DIRAS3 POLG2 GEMIN2 R3HCC1 TATDN2 SNRPB RPL39 MRPL42 TOP2B DTYMK POLR2D LIN7C SCAND1 ICAM3 BLTP3B MLANA GADD45GIP1 CYTH1 DCK MATN3 DYNLT3 ATP5IF1 SLC19A2 CDKN3
NDUFS5 ALDOC ATP5F1A STAT5B PYGL PTPN12 ARPP19 MLEC NUDT6 AMFR FLNB FBXO7 ITPA MSX1 TUFM WDR1 DDX5 FER MYLK SELENOW UGT2B28 MAP3K4 GSTM5 PPP1R8 UBA3
PRDX1 TYRP1 PSRC1 PAFAH1B3 SLCO5A1 RPH3AL F7 FKBP3 FAM114A2 POLR1F CYBA IFI30 MRPL17 ZBTB32 DNAJC10 VKORC1 EDF1 ARHGAP19 PDIA4 LOC128031832 NISCH RANGRF OLA1 RPS6KA1 NUS1
ACOT9 FKBP11 SUZ12 TMEM135 MAGEA2B AFG3L2 ELOVL6 SEC23A RAB28 HSD17B10 LGSN CTNNB1 SLC35A3 DECR1 SLC35A5 RECQL MRPL58 CCDC47 KDELR2 CLASP2 GNG7 UQCRC1 RPP38 DBR1 NUP43
TRMT11 MYDGF DCBLD2 ATP5MF SNX17 GTF2A2 TRAPPC3 TFF1 MAPK1IP1L DDX52 ADISSP MMP24-AS1-EDEM2 RPS15A CAVIN2 SLC39A6 LGALS3BP DPY19L1 UTP20 UQCR10 USP22 EXTL2 SPDL1 CARMIL1 LOC100533997 PSMD10
TCEAL4 CBX3 TRIM28 OTUD3 CRISPLD2 ITGB1BP1 HIGD1A USP6NL GMFB TIPIN GDE1 SRSF9 CENPA AASS DHRS2 RELB LSM4 FRG1 PRPF39 MARCKSL1 TSEN2 HAS2 ATP13A2 NAP1L4 SLC35D2
PAXIP1 MAGEC1 CASC3 DHX15 PRUNE1 ARL6IP1 BABAM2 RPS5 MACF1 CTSH ITCH KANSL1 STAT3 RTRAF PLAT EMC8 GRB14 SOCS6 SIAH2 GMPPA SERPINA3 MBIP TOMM34 GLT8D1 SPTLC1
TMEM38B SHQ1 DEPDC1 KLHDC2 RPS27 B3GAT3 CDC123 LIG4 GABPB1 FASTKD3 COQ2 APOA1 FKBP10 PPA2 SERPINB6 DCPS BLTP2 MECR GAS7 AHCYL1 AEN ZNHIT1 MAN2B1 DCAF17 BMP6
VSIG2 OAZ1 ENDOG TLCD3A RPS29 CRYL1 MAD2L1 MYBL2 CDC45 TMBIM6 ZNF593 MIS18A PM20D1 PCDH9 NPR2 BTBD1 SMAD2 EXOSC8 RUVBL1 SLC27A5 ATRAID PDSS1 RPL34 EZH2 PAICS
MAGEA12 C1S SEPTIN8 LARP4 SRC PIGH COMMD3 CSTF1 TBCCD1 SETMAR SMC5 PON2 PRAF2 ATF5 TASP1 MZT2B SEMA3B TRMT61B TIMM13 VILL ATP6AP1 LONP2 AMDHD2 SIRAL2 RFC3
U2SURP PUS7 NAALADL1 NLRP2B NDUFA7 NEK4 HSD17B11 REV3L LOC124907782 RPS23 CHMP2A SKA1 EYA4 PSIP1 DSN1 LGALS1 IFRD2 THADA PIM2 ANP32E ATP6V0E2 COX17 RPL27 MGP NUP62
GALNT10 IMPA1 SAMM50 RANBP2 NPLOC4 BOLA1 PDLIM2 HOMER1 NUTF2 SSUH2 PRKAB2 IFI35 CEP43 LDHD HMMR SLC50A1 GSTT2B COMMD1 SREK1 SMN2 ARGLU1 TDRD7 GGH UBA6 EFR3A
ACACA CYB561D2 UBE2K MBNL3 PDS5A TMEM101 F13A1 PLK1 RDH11 NR1D2 TTC19 ANKRD17 CGREF1 PARP4 SHPK CCT4 SNRPG CAPZA1 FBXL4 IGFBP1 ARL6IP5 SSR1 HNRNPF PLA2G5 MAN2B2
PDHB INSL4 TRIP12 CHPT1 FKBP14 AGL TNFRSF10B MEMO1 SSR4 RPLP1 ENTPD6 WASHC4 DMAC2L RPL23A KIF14 TDG GYS1 JARID2 SEC61A1 SNRNP25 AGPAT5 RPP30 GNAI2 NDUFC2 MCM9
SLC9D1 SEC23B TIA1 FMOD RPLP0 ADAM10 TBCB NT5C MYL7 ALDH18A1 NDUFC1 PSMD3 CASP2 SDHAF3 POLR2I PCCA APOLD1 TM4SF1 TAF15 CDC6 MAGED1 PSMC4 GPC3 NUDT18 RETSAT
HPD PRELID3B SORD DEXI EXOSC9 OCEL1 ATP6V1B2 BZW1 HNRNPCL1 PRPF8 CSE1L NXPE3 SIX1 DDHD2 HEXB SLC26A3 CAPN7 MGA TIMM23 COPB1 PCSK5 MRPS33 EPS15 PIPOX TCIM
POLR2F CNDP2 SNUPN KRT7 TCTN2 DYNLL1 ABCG5 IL6 ZMPSTE24 SLC33A1 DCXR RPL41 SCT THRAP3 TRAFD1 NIP7 LOC128966597 EEA1 UBB ATAD2B RBBP4 RPS3A UBE2NL SETBP1 TMEM59
SRSF2 DARS1 PRNP DCP1A SLC45A2 FBXO5 PDCD5 ECI2 VOPP1 PSMB4 UBE2E1 PPIE NDUFB2 NIPSNAP2 PLAGL2 UFL1 SBNO1 BNIP3 ZNF556 PIGF NPY DDX42 SRRD CTSE ISLR
XPNPEP1 TTC1 GPX7 IREB2 VCY1B EMP3 BOLA2B NDC1 DDOST API5 CD164 GRSF1 FIS1 TENT5C CNPY2 KIFAP3 MANEA WDR43 HOMER2 POLR3D RNFT2 MBTPS1 POLR3F EIF3I SPINK1
PSMD8 HLTF RNF208 PNOC MTCH2 SPOP COQ3 CCP110 SNX5 CUEDC2 ANP32A CHEK2 ATOX1 RPL13A TBC1D16 ATP6AP2 GFRA1 NDUFA13 MPZL1 TNIP1 ICAM2 HAUS6 P3H1 CPVL EIF4E
ZNF32 FBXO31 GTF2I ACBD4 ZBTB25 RPL37 DIMT1 MORF4L2 PARPBP WWTR1 RRP8 CHRNA5 STEAP1 LOC112694756 PLP1 ZNF428 UBE2S THOC2 ESF1 LRRC17 PTPN11 SPTAN1 EED PEX10 STAT1
CPPED1 PIAS2 WDR12 ADAR VPS4A HSD17B12 PALS1 HMGCL KIAA0586 DOK4 MFN1 S100A9 CARM1 GUSB APRT MYH10 GSTO1 NTHL1 LOC124907090 GNL3 RPS11 ASPSCR1 SAP30 MARCHF7 PCGF2
SLC16A1 WDR48 AATF SRSF3 ZFYVE16 DDX46 RAB22A PTOV1 ASH2L IARS2 TMEM147 GPRC5A GGNBP2 TYR RCHY1 YAF2 NBR1 ASTN1 DENND5B CHUK ASDURF CLOCK FCER2 NCAPG2 COL3A1
PRSS2 SKIC8 CTNNA2 PMPCA CDKN2A RPL7 PRR7 HMG20A NPM3 TMA7 PLIN3 TARBP1 RRP1B BTBD3 CGRRF1 NAE1 FLVCR2 GTF2H5 CNOT9 STAP2
